CPC006 HCT116 6H-pnu 74654-80.0
Homo sapiens, Enrichr library LINCS L1000 Chem Pert

Set type: genes differentially expressed after treatment with a drug or compound
Resource: https://clue.io/

Up-regulated or higher (86):
CLDN7 SLC5A6 TCTN1 INSL6 HLTF DYRK2 UBE2C ART3 FOXN3 CAPN5 CENPN ASGR2 ARID5B CTSS UBQLN2 ITGB1BP1 ATXN2L ASRGL1 CEP76 CEP104 BBS4 ATRX IGFBP6 PRCP ATP6V0E1
CTBP2 ADRA1A DECR2 BRCA2 CCDC85B JUN ALDH1A3 ALPG MIR9-1HG UTP25 GATA3 DKFZP434A062 CALM1 ASB4 KAZN CASP1 GREM2 ELF5 HACL2 HCFC2 ZWINT MVB12B SLC27A3 MAIP1 GPD2
HEBP1 CEP72 TCERG1 AKAP13 CDHR1 H2BC4 APEH ADH5 EPHA3 GULP1 CCDC59 CLN8 DGCR11 RANBP2 GRID2 RAD50 C11orf71 TAF1A FAM149B1 ITGA4 PSMA7 CBLL1 BET1 CEBPD IL16
HOMER2 PRKG1 ASMTL HLF NRG1 DICER1 APOC4 TGFB3 CCL25 SNCA DPM2

Down-regulated or lower (64):
AADAC ABI2 ABR AKAP7 ALDH3B1 ALDH9A1 ALDOA ALOX5 AMDHD2 ANAPC5 ANO10 APRT ARAP2 ATF4 BACE2 BCL6 BHMT2 BMP2K C6orf62 CACNB2 CASKIN2 CASP3 CCHCR1 CHD3 CHD5
CLEC1B COPS7B COPS8 CPNE6 CPOX CYCS DERA DSP DTNA DUSP3 DYNLL1 EED ELK4 EYA2 GNAS GNPAT H2AC11 HAVCR1 HBS1L ICOS IMPDH1 ITCH ITGB4 KCNK10 KPNA2
KRIT1 LSR MAPKAPK2 NOTCH1 NUS1P3 OPLAH POLB PREPL RECK TAPBPL TNFRSF21 TP53BP1 USP1 ZNF586
